Organism: Homo sapiens
Source: Harmonizome dataset Tahoe Therapeutics Tahoe 100M Perturbation Atlas
Set type: drug perturbation
Association: gene-drug perturbation associations by differential expression of gene following drug perturbation
Measurement: gene expression by RNA-seq

Increased expression (100):
CD55, MYO1E, ONECUT3, MT2A, RPS6, ANTXR2, PHLDA1, ABHD2, B2M, N4BP2L2, FTL, SMYD3, NFAT5, FOXO1, PRSS3, RPL35A, ISG15, IFIT2, AREG, TMEM165, ANK3, NEBL, TNS4, RPS8, ITGA2,
ZBTB20, FOXP1, RNF43, MT1X, BACE2, EGFR, MT1E, FAT1, ARHGEF12, P4HA1, PITPNC1, ITPRID2, RPS27, HIVEP2, RPL11, CEACAM5, RAB10, IFI27, RNF217, EIF1, MED13, RPS12, ESYT2, CCSER1, KLF3,
MACROD2, ZNF638, RPLP1, CPEB2, PLS1, ZC3HAV1, TMEM45B, INSR, FBXL17, SLC6A20, SVIL, CADPS, DUSP16, FOXP2, PTBP3, DDX60, REEP3, PTPRK, RPL28, PTPRR, AHI1, GULP1, SLK, SERP1, HSP90AA1,
TFF1, ANKRD12, PARD3B, KCNK1, FOCAD, PLAUR, SGPP2, B3GNT5, TSPAN8, RPL31, FOXO3, ZFP36L2, CDK13, SAMD4A, SRRM2, TMTC2, UBN2, STXBP5, TRAPPC9, ICA1, PPARA, PCDH9, ALCAM, RPL15, METTL15

Decreased expression (100):
HSPA5 PTMA TNFRSF10B MDM2 KRT18 EZR HSP90AB1 RBM39 DSCAM KRT8 FAM13A FTH1 H1-0 NPSR1 KDM3A GAPDH ANXA1 MED13L GPHN WDR45B RRBP1 EREG PIGR RAB1A MUC6
SERINC5 YBX1 TFRC EMP1 HSPA9 OGA HNRNPA2B1 MUC5AC AHNAK GPRC5A LMNA DSPP GARS1 CCNY CANX ZFAND3 CALR NOP58 CALM2 ANKRD11 FNDC3B FOS GCC2 RAB3GAP1 ANXA2
TM9SF3 STK17A MBNL2 YWHAZ FOSL1 BCAT1 NDRG1 PAN3 TXNIP MARCHF6 GFPT1 PABPC1 TRA2A GNAQ ACTN4 SEC31A MUC17 PPP2R2A FNBP1L KIF5B PDIA4 PUM2 TOP1 HSD17B12 WASF2
IARS1 DNAJC3 ZNF292 AP3B1 HERPUD1 UBA6 NRN1 VDAC1 EIF4G2 YBX3 LRRC1 TFG MORF4L2 TAF1D EIF4A1 TBL1XR1 CTBP2 CDC42SE2 PACSIN2 SERPINB5 RYBP DHX15 KITLG IFRD1 ITGA6

Gene list: Lenalidomide (hemihydrate)_LS 180
Lenalidomide (hemihydrate) perturbation in LS 180 cell line (Tahoe Therapeutics)
